Set: CPC011 PC3 24H-irinotecan hydrochloride trihydrate-10.0
Species: Homo sapiens
Database: Enrichr library LINCS L1000 Chem Pert
Set type: genes differentially expressed after treatment with a drug or compound
Resource: https://clue.io/

Up-regulated or higher (108):
ACAT2, ADCK2, ADH5, ADRA2A, ADRA2B, AIRIM, AK2, AKR1B1, ALDH3A2, ANKEF1, ANXA11, AP2S1, APOE, APOOL, AQP1, ARHGAP33, ARHGAP35, ARMC6, ASGR1, ASRGL1, ATP11A, ATP5MJ, ATXN10, ATXN2L, BAP1,
BTF3P11, C11orf71, C2CD5, C6orf62, CACNA1D, CALHM2, CAV2, CAV3, CCNI, CCR9, CDC14B, CDK10, CLDN7, CLDND1, CLEC10A, CLIP1, CNOT1, CNPPD1, COPZ2, COX16, CRCP, CROCC, CYP2W1, DCSTAMP, DDX28,
DNASE1L2, DPT, DPY19L2P2, DTNA, ECEL1, EMC7, EN1, ENPP1, EPOR, EPRS1, FBXO21, FGA, FMO3, GAPDH, GDI2, HAVCR1, HEXB, HNRNPAB, HSF1, HSPG2, ITCH, JPT2, KCND3, MCM3, MTMR7,
NABP1, NOP14-AS1, NOS3, NPEPL1, NRP2, NUBP2, OR7A5, PGGT1B, PHKB, PKLR, PKP3, PRCP, REEP4, REX1BD, RPA1, RPL18, RREB1, SLC27A3, SOX11, STAC, SYK, TADA3, TAF7L, TCFL5, TMEM97,
TUBB6, UBE2C, UBQLN2, WNT7A, WSB2, ZNF148, ZWILCH, ZWINT

Down-regulated or lower (120):
CYP3A43 LSR HSPB1 DFFB ZSCAN12 ODR4 IKBKB CAPRIN1 DYRK2 SZRD1 CD68 CROCCP3 QTMAN CLN3 CLOCK DAXX CDK5RAP3 ZC2HC1C FANCI EIF4G1 ZRSR2 GRN ADK CD47 EP300
CX3CR1 CSNK1A1 ALG12 ADAM17 GATA2 ZNRF4 EID1 PCM1 COL4A3 EIF2B3 ALPK3 RTRAF H2BC4 CD69 CENPE CHRNG INPP5B SDHB EVX1 ATP9A RUVBL1 ASGR2 NPRL2 CEP97 ACAA2
ZNHIT1 ZPBP ZZEF1 ANK3 ATRAID METRN CA12 ZNF839 ALDH7A1 SLC5A6 ZNF787 CAPNS1 C1orf116 ADAM28 DENR EDN1 CPS1 FOSL1 TSR3 ATXN7L1 LAMP5 FERMT2 CTLA4 INKA2 NUP133
C2 INTS3 APC2 ANKRD12 ILK CIAPIN1 COL19A1 ZSCAN16 S100A13 CREM CYP2A6 ZDHHC6 COMMD8 LINC01565 TIMELESS HTR3A ZP2 FBXO11 P4HA2 COPZ1 ZNF93 AGPAT5 ZNF821 EGR1 MELK
ASB4 FSD1 FHL1 CYP1A1 CLDN18 DUSP26 CD81 ERAP1 PLK1 ANK1 EI24 CPNE6 FBLN1 CCND2 APOC4 GULP1 PRY EHD3 NUP62 ZYX
